# CA-26-BI29_1uM

Organism: Homo sapiens
Source: Harmonizome dataset NIBR DRUG-seq U2OS MoA Box Gene Expression Profiles
Set type: drug perturbation
Association: gene-drug perturbation associations by differential expression of gene following drug perturbation
Measurement: gene expression by RNA-seq

Dose=1uM, Lorglumide, CCK1 (CCKA) Antagonists targeting CCKAR (Novartis, 3960)

Increased expression (4):
MRPL37, DDTL, CCT7, RPL5

Decreased expression (1):
MED10

Link: https://pubchem.ncbi.nlm.nih.gov/compound/3960
